Organism: Homo sapiens
Source: Enrichr library LINCS L1000 Chem Pert
Set type: genes differentially expressed after treatment with a drug or compound
Resource: https://clue.io/

Up-regulated or higher (50):
- AAK1 (AP2 associated kinase 1)
- ADH5 (alcohol dehydrogenase 5 (class III), chi polypeptide)
- AGO2 (argonaute RISC catalytic component 2)
- AOX1 (aldehyde oxidase 1)
- ARHGAP28 (Rho GTPase activating protein 28)
- ASB4 (ankyrin repeat and SOCS box containing 4)
- ATN1 (atrophin 1)
- ATXN2L (ataxin 2 like)
- CAD (carbamoyl-phosphate synthetase 2, aspartate transcarbamylase, and dihydroorotase)
- CCNB1 (cyclin B1)
- CCND2 (cyclin D2)
- CDC14A (cell division cycle 14A)
- CMPK1 (cytidine/uridine monophosphate kinase 1)
- CPNE3 (copine 3)
- CTRB2 (chymotrypsinogen B2)
- DDX31 (DEAD-box helicase 31)
- DNTTIP2 (deoxynucleotidyltransferase terminal interacting protein 2)
- EIF4B (eukaryotic translation initiation factor 4B)
- ERBB3 (erb-b2 receptor tyrosine kinase 3)
- ERC2 (ELKS/RAB6-interacting/CAST family member 2)
- ESR1 (estrogen receptor 1)
- FAM234B (family with sequence similarity 234 member B)
- FERMT2 (FERM domain containing kindlin 2)
- FPGS (folylpolyglutamate synthase)
- GUCY1B1 (guanylate cyclase 1 soluble subunit beta 1)
- GUCY1B2 (guanylate cyclase 1 soluble subunit beta 2 (pseudogene))
- HTR3A (5-hydroxytryptamine receptor 3A)
- HUS1 (HUS1 checkpoint clamp component)
- IL16 (interleukin 16)
- IL17RC (interleukin 17 receptor C)
- ITGA2B (integrin subunit alpha 2b)
- KCND3 (potassium voltage-gated channel subfamily D member 3)
- LDLRAP1 (low density lipoprotein receptor adaptor protein 1)
- LHCGR (luteinizing hormone/choriogonadotropin receptor)
- LILRB3 (leukocyte immunoglobulin like receptor B3)
- LMX1B (LIM homeobox transcription factor 1 beta)
- LOX (lysyl oxidase)
- OGT (O-linked N-acetylglucosamine (GlcNAc) transferase)
- PLSCR2 (phospholipid scramblase 2)
- PTMA (prothymosin alpha)
- RTN3 (reticulon 3)
- SLC22A1 (solute carrier family 22 member 1)
- SLC29A1 (solute carrier family 29 member 1 (Augustine blood group))
- SPPL2B (signal peptide peptidase like 2B)
- STX1A (syntaxin 1A)
- TIMELESS (timeless circadian regulator)
- TRPM3 (transient receptor potential cation channel subfamily M member 3)
- XBP1 (X-box binding protein 1)
- ZNF821 (zinc finger protein 821)
- ZXDC (ZXD family zinc finger C)

Down-regulated or lower (26):
- DSP (desmoplakin)
- CRYZ (crystallin zeta)
- PKLR (pyruvate kinase L/R)
- ATP6V0E1 (ATPase H+ transporting V0 subunit e1)
- ASGR2 (asialoglycoprotein receptor 2)
- NAXD (NAD(P)HX dehydratase)
- CILP (cartilage intermediate layer protein)
- ELK4 (ETS transcription factor ELK4)
- RAB11FIP2 (RAB11 family interacting protein 2)
- BLK (BLK proto-oncogene, Src family tyrosine kinase)
- DPYD (dihydropyrimidine dehydrogenase)
- APOC4 (apolipoprotein C4)
- PRB1 (proline rich protein BstNI subfamily 1)
- BTD (biotinidase)
- GINS2 (GINS complex subunit 2)
- WSB1 (WD repeat and SOCS box containing 1)
- ARHGAP25 (Rho GTPase activating protein 25)
- ALDH6A1 (aldehyde dehydrogenase 6 family member A1)
- ACKR4 (atypical chemokine receptor 4)
- DAG1 (dystroglycan 1)
- ASH1L (ASH1 like histone lysine methyltransferase)
- COPB2 (coat protein complex I subunit beta 2)
- RAB11B (RAB11B, member RAS oncogene family)
- ATP5MJ (ATP synthase membrane subunit j)
- CSGALNACT2 (chondroitin sulfate N-acetylgalactosaminyltransferase 2)
- GRM5 (glutamate metabotropic receptor 5)

Gene set: CPC017 HEPG2 6H-cilnidipine-10.0
